# CPC006 HA1E 6H-vorinostat-10.0

Organism: Homo sapiens
Source: Enrichr library LINCS L1000 Chem Pert
Set type: genes differentially expressed after treatment with a drug or compound
Resource: https://clue.io/

Up-regulated or higher (189):
ABCA3, ABCC6, ABCC8, ABRAXAS2, ACADL, ACLY, ADAM17, ADAMTS7, ADGRG1, ADH5, AKAP17A, AKR1C2, AKR1C3, ALAD, ALDH7A1, ALDOB, ALMS1, ALPG, AMACR, AMZ2, ANAPC5, ANXA11, APAF1, APBA1, APBB2,
APEH, APOE, AQP4, AR, ARFGEF1, ARHGAP28, ARID1A, ARIH1, ARL4C, ARNT, ATAD2, ATOSB, ATP5MG, ATP6V1F, ATRX, ATXN10, AURKA, BAX, BNIP3, BTF3P11, C1QA, C1QB, C2CD2L, CA12, CALCRL,
CAMK2B, CBFB, CCDC144A, CCL19, CCNA1, CCR9, CD8B, CDS2, CHMP4A, CHRDL1, CIB2, CIZ1, CLTA, CMPK1, CNOT3, CNOT8, COCH, COL18A1, COL1A1, COMT, COPS7B, COPS8, COPZ2, CPNE6, CPOX,
CREBL2, CREG1, CRISP1, CSF2RA, CTBP1, CTSB, CTSS, CUL4B, CYP11A1, CYP51A1, DAP, DDX52, DHRS12, DKC1, DKK3, DMAC2, DMTN, DMWD, DNAH3, DRD1, DSG2, DST, DUSP1, EBP, EDA,
ELK1, EPHA3, ESYT1, ETAA1, EXOG, FBXL12, FBXO24, FERMT2, FKBP3, FOXC2, FYN, GABBR1, GADD45A, GALR3, GAR1, GFAP, GNAI3, GNB5, GOLGA1, GOLGB1, GRIP2, GRM1, GSTM1, HES1, HLA-C,
HMOX2, HNRNPH2, HOMER3, HSPH1, IDS, IFT74, IGHM, ISOC1, ITGB4, ITSN1, KAT2B, KAZN, KCNA2, KIF18B, KIR3DL1, LAMA3, LAP3, MAGEB2, MAP3K4, MCOLN1, MELK, MEST, MIF, MTERF3, MTF2,
NAXD, NOL3, NOTCH1, NPTN, NR0B1, NR0B2, NUP160, OPCML, ORC1, P2RY2, PLS1, PPIG, PRKCQ, PROS1, PRSS53, PSEN1, PTPRC, PXMP2, RAB3GAP2, RADX, RASGRF1, RETREG2, RIPOR1, RXYLT1, SHTN1,
SLC14A2, SLC17A7, SLC25A4, STUM, TAF4, TAF7L, TEDC2, TMEM97, TRIM2, UBE2C, VCAM1, WSB1, XK, ZNF586

Down-regulated or lower (136):
AASDHPPT ABL2 ACTR2 ACTR5 ACVR1 ADAMTS12 ADM AKT3 AMD1 AP3D1 APAF1 APOBEC3G ARHGAP25 ARHGAP28 ARID5B ARL3 ASGR1 ATP2A3 ATP6V0E1 ATP6V1D AUP1 BAHCC1 BMP4 BOP1 BPHL
BRF2 BTK C2CD2 CALML3 CALY CAMSAP2 CAPZB CASP3 CCHCR1 CCNH CD28 CDH18 CDHR1 CEP43 CISD1 CLASRP COA1 CPSF7 CRHR2 CROCC CXCR4 CYFIP2 CYP2A7P1 CYTH2 DAXX
DDAH2 DDX3X DEGS1 DHX34 DMAC2L DNAH17 DNAI2 DNAJC6 DOK4 EIF4A1 EIF4G1 ELAVL1 ELMO1 ENOPH1 EPHA4 ERLIN1 EVI2B EXOSC4 EYA2 FAM149B1 FBXO28 FGA FHL2 GAA GAPDH
GET1 GMIP GNPDA1 GORASP2 H2AC8 H3C8 HFE HHLA1 HLA-DMA HLA-DRB4 HRC HROB HSD17B11 IL1A IL4R JMJD6 JPT2 KBTBD2 KCNK5 KNG1 L1CAM LINC01565 LMX1B LPCAT4 LYRM1
MAP4K5 MAPKAPK2 MNAT1 MPP3 MST1R MYL9 MYO1F NPR2 NUS1P3 NUSAP1 OGT PCM1 PNMA2 PNOC PRKAR1B PTPN1 PYGL QKI RECK RFX5 RPN1 SFN SH3BP5 SMNDC1 STAT5B
TCERG1 TMCO1 TMPRSS3 TNPO2 TP53BP1 TPSB2 TRMT5 TUBB6 USB1 ZWILCH ZXDC
